Gene list: Catechol-195 mg/kg in Saline-Rat-Bone marrow-1d
Species: Rattus norvegicus
Database: Enrichr library DrugMatrix
Set type: genes differentially expressed in rat or human cells and tissues after a compound
Resource: https://ntp.niehs.nih.gov/drugmatrix/

Up-regulated or higher (295):
Hypk, Laptm5, Bach1, Tfg, Srcin1, Ar, Mrps5, Pcsk7, Arl4a, Cox14, Sctr, Anpep, Pcmtd2, Sap18, Eif4g2, Hal, Lamtor1, P2rx2, Grm7, Popdc2, Cabp7, Src, Haao, Myo9a, Alpk3,
Mtarc1, Commd4, Unc5a, Numb, Prpf19, Srgn, Rit2, Ndufb11, Bsg, Rbm3, Ptpn7, Pth2r, Gfra3, Rai14, Bloc1s2, Mmp2, Slpi, Rabl6, Rps7-ps20, RT1-DMb, Chd3, Ccdc174, Capn9, Atp6v1c1, Fcer2,
Tacr1, P2rx7, Banf1, Ppm1f, Ptprn2, Gys2, Fam111a, Map2k5, Pld2, Tmem86a, Ppp4r3a, Ccng1, Dusp2, Psme1, Slc25a4, Mutyh, Prph, Mcpt1, Apoa2, Clta, Nop10, Sms, Chrna1, Slc25a45, Foxa3,
Rab43, Nptxr, Adra1d, Arhgdib, Pip5k1c, Glod5, Faap24, Vapb, A2m, Chst10, Il2rb, Hdac1, Baat, Mov10, Dsp, Pglyrp1, Slc6a5, Nrbp1, Arrdc1, Ercc3, Atp5mc2, Fkbp1a, Msl3, Rapsn, Ebf1,
Acp5, Nfkb1, Mgat3, Arhgap8, Mgat1, Cotl1, Pnck, Jchain, Ppp1ca, Slc7a1, Cyp1b1, Gorasp1, Pde2a, Abtb2, Orm1, Pts, Asic3, Tat, Tnfrsf8, Tmed10, Pecr, Isg20l1, Plat, Id3, Fhl2,
Micu2, Pabir1, Fmnl1, Sars1, Trpv2, Vamp2, Smad5, Pianp, Ltb4r, Lamp1, Slc14a1, Dapk1, Amacr, Araf, Spock1, Ubald1, Coa5, Kti12, Scn4a, Nipsnap1, Tas1r2, Polr2i, Hmga2, Gpx3, Dao,
Lage3, Sec31a, Tpsb2, Lrrc41, Tk1, Hpn, Dmac1, Septin2, Ncoa3, Kcnj5, Naxe, Gdf15, Alg2, Gatad2b, Usp2, Mmgt2, Gphn, Dbndd2, Vipr1, Rasl10b, Vom2r40, Gpha2, Stx2, Ly6g6c, Zfp787,
Vps51, Abhd14b, Apoa1, Hcn3, Galnt2, Papss1, Cdpf1, Atp7b, Hrg, Tnfsf12, Serpina3m, Adra1b, Cc2d1b, Ypel3, Ccr5, Dusp14, Mag, Slc6a18, Gldc, Tm4sf4, Rpl35a, Clcn1, Ptgds, Adora3, Prf1,
Inhbe, Ptafr, Creb1, Arhgef7, Aven, Ewsr1, Col5a3, Limd2, Nlgn2, Dhrs1, Aanat, Smco4, Stat2, Isca2, Prpsap2, Musk, S100b, Stx1b, Yme1l1, Sap30bp, Slc6a11, Odc1, Grik5, Kmt2b, Ibsp,
Adam10, S100pbp, Adra2b, Rgr, Kiaa0930, Rpl6, S100a1, Pklr, Wdr20, Folr1, Tnf, Sfr1, Ywhag, Thpol1, Ghdc, Pemt, Hmox1, Rpl29, Cenpt, Katnb1, Pilrb2l2, Emc6, Kcnt1, Suox, Srsf3,
Sert1, Jun, Tp53, Cma1, Leng9, Dohh, Galnt5, Aard, Pitpnm1, Mgst1, Hand1, Sparc, Pcyt1a, Cyb561a3, Khk, Gss, Dusp7, Med1, Kcna2, Polr2c, Gna15, Crmp1, Adora1, Lcn2, Psmd3,
Fuca1, Abcb6, Ppp1r18, Ngrn, Slk, Ubqln4, Mbd3, Itm2c, Fgd4, Cdkn1b, Akap4, Capn15, Mtpap, Pkd2, Slc7a7, Foxm1, Dcp1b, Klc4, Atp6v0b, Psmb9

Down-regulated or lower (305):
Srsf5 Mrpl16 Pmpca Rpl23 Bpgm Rps15 Zbtb7a Abcb10 H2az2 Cxcl12 Ccdc47 Notch2 Zup1 Ap2m1 Ybx3 Rec114 Rps17 S100a9 Xpo1 Fth1 Ndufb10 Mrps12 Vim Hopx Rps8
Pan3 Hspe1 Vdac3 Prg2 Rpl39 Ccni Dynll1 S100a4 Trir Mrpl17 Incenp Cnot8 Bcas2 Rnps1 RGD1561181 Eef1e1 Gclm Acyp1 RGD1564906 Rps11 Tarbp2 Fnbp4 Igfbp5 Lcp1 Cox5a
Kifc1 Prdx2 Sike1 Ctla2a Tcp1 Map4k2 Pcna C17h6orf62-ps1 Srsf11 Clk3 Nedd8 C1qbp Hrk Tmem14c Nup210 Dnmt1 Mcm4 Prdx1 Ctbp1 Gpnmb Ciao2a Slc16a1 Atosb Atp2b1 Eif2s1
H2ax Gusb Mki67 Mpnd Myh9 Rps19 Gda Selenof Cltc Bsdc1 Zfand6 Wbp2 Isca1 Ncaph2 Plac8 Minpp1 Rasa3 Rsad2 Lig1 Ppp1cc Rbm10 Sod1 Ptpn6 Pacc1 Akt2
Hadhb Puf60 Kif15 Stmn1 Ncapd2 Gadd45a Hspa8 Cndp1 Taldo1 Ypel4 Gypc Txn1 Ube2b Hipk1 Dars1 Ubqln1 Fcna Cert1 Stk38 Xpo7 Alas2 Snx3 Usp7 Rpsa Hmgn1
Cr1l Rps6 Mknk1 Ptpn18 Grk2 Fbl Ccl6 Sephs1 Lgals3bp Baz1b Gnb1 Atp5pb Rpl10 Ppp1r9b Dek Synj1 Sltm Ppa1 Alad Nudt21 Kmt5a Eif4e2 Lrba Atp5f1d Tbca
Dhrs11 Fen1 Exoc3l4 Rab6a Bola3 Lyz2 Urah LOC366772 Eif5 LOC685548 Rbm8a Cdk1 Cd36 Nedd4l Babam1 Serbp1 Mrfap1 Acta2 Tram1 Tprg1l Son Furin Anp32e Hmgb2 Rb1
Triobp Katnbl1 Zfp36l2 Gars1 Fam76a Sf3b2 Ucp2 Memo1 Tubb4b Flna Cd48 Calm3 Jkamp Sdhb Rps20 Top1 Hprt1 Mylk2 Anxa1 Cd53 Rpl10a Ldha Sec11a St3gal5 Btf3
Chtopl1 RBMXRT Tmcc2 Ndufb5 Rps3a Wnk1 Hemgn Rbm39 LOC120102456 Maf1 Copb2 Hectd1 Tsc22d1 Hnrnpf Cdc25b Tuba1b Rassf5 Larp4b Nup93 Rnf10 Guk1 Bzw1 Btg2 Ldhal1 Arhgap11a
Psma4 Urod Rpl32 Rpia Ttyh3 Ube2l6 Atp5f1c Map4k3 Tln1 Macroh2a1 Fcnb Trak2 Kel Vdac2 Cdc42 Il16 Rpl12 Npm1 Psmb3 Mkrn1 Akr1a1 Skap2 Wdr45 Creg1 Prr14
Ndufa5 Atp6ap2 Sdcbp Uhrf2 Rack1 Mmp14 Hnrnpm Cox7a2l Snw1 Cops6 Tmem256 Atp5f1a Cycs Uba2 Lsm14a Pnp Msrb1 Hnrnpk Map3k12 Prc1 Cpeb4 Atp5mc3 Hck Cox7b Cdv3l1
Trim28 Tpm4 Bnip3l Resf1 Haus4 Tubb5 Lyl1 Carhsp1 Psmc1 Cnppd1 Rps10 Snrpel1 Ywhah Pgk1 Nup153 Tyrobp Kgd4 Hnrnpa1 Snrpb Psma5 Gsta2 Bud31 Dnajc9 Cfl1 Gata1
Stk10 Hspa5 Tpt1 Tmpo Pip4k2a
